Set: CPC007 A549 6H-jas07 005-10.0
Species: Homo sapiens
Database: Enrichr library LINCS L1000 Chem Pert
Set type: genes differentially expressed after treatment with a drug or compound
Resource: https://clue.io/

Up-regulated or higher (52):
- CDH3 (cadherin 3)
- PKLR (pyruvate kinase L/R)
- SLC14A2 (solute carrier family 14 member 2)
- LGALS4 (galectin 4)
- PHKA1 (phosphorylase kinase regulatory subunit alpha 1)
- IL22RA1 (interleukin 22 receptor subunit alpha 1)
- P2RY2 (purinergic receptor P2Y2)
- RPA2 (replication protein A2)
- CYP51A1 (cytochrome P450 family 51 subfamily A member 1)
- ATF4 (activating transcription factor 4)
- ACKR4 (atypical chemokine receptor 4)
- NOTCH1 (notch receptor 1)
- DNAAF2 (dynein axonemal assembly factor 2)
- C2CD5 (C2 calcium dependent domain containing 5)
- NCR1 (natural cytotoxicity triggering receptor 1)
- DMWD (DM1 locus, WD repeat containing)
- CYCS (cytochrome c, somatic)
- ADH5 (alcohol dehydrogenase 5 (class III), chi polypeptide)
- HEMK1 (HemK methyltransferase 1, mitochondrial release factors N(5)-glutamine)
- RFC5 (replication factor C subunit 5)
- XK (X-linked Kx blood group antigen, Kell and VPS13A binding protein)
- MAPK1IP1L (mitogen-activated protein kinase 1 interacting protein 1 like)
- TBC1D1 (TBC1 domain family member 1)
- ADAP1 (ArfGAP with dual PH domains 1)
- PTGDR (prostaglandin D2 receptor)
- C5 (complement C5)
- INTS9 (integrator complex subunit 9)
- PCK2 (phosphoenolpyruvate carboxykinase 2, mitochondrial)
- BTF3P11 (basic transcription factor 3 pseudogene 11)
- BCL10 (BCL10 immune signaling adaptor)
- FNDC4 (fibronectin type III domain containing 4)
- ARHGAP11A (Rho GTPase activating protein 11A)
- NARS1 (asparaginyl-tRNA synthetase 1)
- ACAA2 (acetyl-CoA acyltransferase 2)
- ABI2 (abl interactor 2)
- WNT7A (Wnt family member 7A)
- ASRGL1 (asparaginase and isoaspartyl peptidase 1)
- RHAG (Rh associated glycoprotein)
- TMEM106C (transmembrane protein 106C)
- CETN3 (centrin 3)
- ITCH (itchy E3 ubiquitin protein ligase)
- CDC14A (cell division cycle 14A)
- BEST2 (bestrophin 2)
- CRTAP (cartilage associated protein)
- DRD2 (dopamine receptor D2)
- BMAL1 (basic helix-loop-helix ARNT like 1)
- DNM2 (dynamin 2)
- ZNF862 (zinc finger protein 862)
- EPOR (erythropoietin receptor)
- CASP6 (caspase 6)
- WSB2 (WD repeat and SOCS box containing 2)
- HS2ST1 (heparan sulfate 2-O-sulfotransferase 1)

Down-regulated or lower (29):
- CALU (calumenin)
- ZWINT (ZW10 interacting kinetochore protein)
- BTN2A1 (butyrophilin subfamily 2 member A1)
- AHR (aryl hydrocarbon receptor)
- BET1 (Bet1 golgi vesicular membrane trafficking protein)
- NPR2 (natriuretic peptide receptor 2)
- APOE (apolipoprotein E)
- PSMB10 (proteasome 20S subunit beta 10)
- FBRS (fibrosin)
- KLK8 (kallikrein related peptidase 8)
- DHRS7 (dehydrogenase/reductase 7)
- EGFR (epidermal growth factor receptor)
- EIF2B3 (eukaryotic translation initiation factor 2B subunit gamma)
- CCND3 (cyclin D3)
- NR3C1 (nuclear receptor subfamily 3 group C member 1)
- NMT1 (N-myristoyltransferase 1)
- AGL (amylo-alpha-1,6-glucosidase and 4-alpha-glucanotransferase)
- ADCY2 (adenylate cyclase 2)
- ATXN7L1 (ataxin 7 like 1)
- CDKN2A (cyclin dependent kinase inhibitor 2A)
- CDK16 (cyclin dependent kinase 16)
- CMAS (cytidine monophosphate N-acetylneuraminic acid synthetase)
- KCNJ12 (potassium inwardly rectifying channel subfamily J member 12)
- ADSL (adenylosuccinate lyase)
- TBX10 (T-box transcription factor 10)
- ZWILCH (zwilch kinetochore protein)
- ZXDC (ZXD family zinc finger C)
- AHNAK (AHNAK nucleoprotein)
- OGDH (oxoglutarate dehydrogenase)
